Set: sirolimus-6967
Species: Homo sapiens
Database: Harmonizome dataset CMAP Signatures of Differentially Expressed Genes for Small Molecules
Set type: small molecule perturbation
Association: gene-small molecule associations by differential expression of gene following small molecule perturbation
Measurement: gene expression by microarray

Increased expression (98):
- AGMAT (agmatinase (putative))
- ARL4D (ARF like GTPase 4D)
- AURKA (aurora kinase A)
- BAHCC1 (BAH domain and coiled-coil containing 1)
- BCL2 (BCL2 apoptosis regulator)
- BCORL1 (BCL6 corepressor like 1)
- BNIP3L (BCL2 interacting protein 3 like)
- CADM4 (cell adhesion molecule 4)
- CCNG2 (cyclin G2)
- CDC25C (cell division cycle 25C)
- CDK12 (cyclin dependent kinase 12)
- CDK20 (cyclin dependent kinase 20)
- CHRNG (cholinergic receptor nicotinic gamma subunit)
- CLDN15 (claudin 15)
- CTNS (cystinosin, lysosomal cystine transporter)
- DCAF1 (DDB1 and CUL4 associated factor 1)
- DDR1-DT (DDR1 divergent transcript)
- DHRS12 (dehydrogenase/reductase 12)
- DNAJB2 (DnaJ heat shock protein family (Hsp40) member B2)
- DNAJB4 (DnaJ heat shock protein family (Hsp40) member B4)
- EFNA3 (ephrin A3)
- EGR1 (early growth response 1)
- ESR1 (estrogen receptor 1)
- ESRRA (estrogen related receptor alpha)
- FASLG (Fas ligand)
- FILIP1L (filamin A interacting protein 1 like)
- GAMT (guanidinoacetate N-methyltransferase)
- GNG7 (G protein subunit gamma 7)
- GPC4 (glypican 4)
- GPR15 (G protein-coupled receptor 15)
- GPR153 (G protein-coupled receptor 153)
- GPR87 (G protein-coupled receptor 87)
- HEG1 (heart development protein with EGF like domains 1)
- HS6ST1 (heparan sulfate 6-O-sulfotransferase 1)
- IGHA1 (immunoglobulin heavy constant alpha 1)
- IKBKB (inhibitor of nuclear factor kappa B kinase subunit beta)
- ITM2C (integral membrane protein 2C)
- JRK (Jrk helix-turn-helix protein)
- KDM5A (lysine demethylase 5A)
- KIF5C (kinesin family member 5C)
- KLHL24 (kelch like family member 24)
- LMCD1 (LIM and cysteine rich domains 1)
- LMNA (lamin A/C)
- LYL1 (LYL1 basic helix-loop-helix family member)
- MAFF (MAF bZIP transcription factor F)
- MED12 (mediator complex subunit 12)
- MNMIP1 (manchette microtubule inner protein 1)
- MOB3B (MOB kinase activator 3B)
- MR1 (major histocompatibility complex, class I-related)
- MRTFA (myocardin related transcription factor A)
- MSL3 (MSL complex subunit 3)
- MYH14 (myosin heavy chain 14)
- MYO15B (myosin XVB)
- NALF1 (NALCN channel auxiliary factor 1)
- NDRG2 (NDRG family member 2)
- NEURL1 (neuralized E3 ubiquitin protein ligase 1)
- OAS3 (2'-5'-oligoadenylate synthetase 3)
- OGFOD3 (2-oxoglutarate and iron dependent oxygenase domain containing 3)
- PAQR6 (progestin and adipoQ receptor family member 6)
- PCDHB3 (protocadherin beta 3)
- PFKFB3 (6-phosphofructo-2-kinase/fructose-2,6-biphosphatase 3)
- PLCB3 (phospholipase C beta 3)
- PLK3 (polo like kinase 3)
- PNPLA6 (patatin like domain 6, lysophospholipase)
- POPDC3 (popeye domain cAMP effector 3)
- POU5F1B (POU class 5 homeobox 1B)
- PPIP5K1 (diphosphoinositol pentakisphosphate kinase 1)
- PPP1R15A (protein phosphatase 1 regulatory subunit 15A)
- RGS5 (regulator of G protein signaling 5)
- RNF122 (ring finger protein 122)
- RNF170 (ring finger protein 170)
- RNF19B (ring finger protein 19B)
- RPS3A (ribosomal protein S3A)
- RTEL1 (regulator of telomere elongation helicase 1)
- RTN2 (reticulon 2)
- SERPINF1 (serpin family F member 1)
- SGCG (sarcoglycan gamma)
- SLC24A1 (solute carrier family 24 member 1)
- SPTLC3 (serine palmitoyltransferase long chain base subunit 3)
- SRC (SRC proto-oncogene, non-receptor tyrosine kinase)
- SSPN (sarcospan)
- SUPT20H (SPT20 homolog, SAGA complex component)
- TCEAL2 (transcription elongation factor A like 2)
- TFPI (tissue factor pathway inhibitor)
- TK2 (thymidine kinase 2)
- TNFRSF11B (TNF receptor superfamily member 11b)
- TTLL1 (TTL family tubulin polyglutamylase complex subunit L1)
- TUT1 (terminal uridylyl transferase 1, U6 snRNA-specific)
- TXNIP (thioredoxin interacting protein)
- VPS9D1 (VPS9 domain containing 1)
- ZCWPW1 (zinc finger CW-type and PWWP domain containing 1)
- ZFP36L1 (ZFP36 like 1 zinc finger CCCH-type)
- ZNF571 (zinc finger protein 571)
- ZNF580 (zinc finger protein 580)
- ZNF589 (zinc finger protein 589)
- ZNF606 (zinc finger protein 606)
- ZNF750 (zinc finger protein 750)
- ZSCAN26 (zinc finger and SCAN domain containing 26)

Decreased expression (99):
ABCC4 ACIN1 AKIP1 AP4M1 APPL1 ARHGAP45 ARRB2 ASAP1 ASPSCR1 ATAD2B ATAD3A ATF7IP2 AUNIP BAK1 BARD1 BRIX1 BRPF1 CAPN15 CCDC85C CEBPA CHAC1 CHMP7 CHSY1 COPS7B DCP1A
DDIT3 DDX31 DEAF1 DIP2A DNAL4 DTWD1 ELMO3 FAAP100 FBXO31 FHOD1 FKBP10 FMO4 FOSL1 FOXJ2 FRS2 GNL2 GRAMD4 GTF3C5 HAUS6 IFRD1 IFT81 IPPK ITGA2 ITPKC JMJD4
KLC2 LGALS3BP LNPEP LRP5 MBOAT2 MEIS1 MFSD12 MICALL2 MIR22HG MOCS2 MRNIP MSX1 MYL12A NIP7 NPY5R NR1H2 ORC1 PIGH POMZP3 POR PPAN PSPH PTCD1 PUS7L PWP2
RBBP5 RBM38 RIPK1 RPL13P5 RPUSD2 RRP9 S100A4 SART1 SERTAD3 SLC22A5 SLC9A1 SMG1 SNHG3 SULT2B1 TGDS THAP4 TLCD3A TP53BP2 TRMU UNKL WDR44 WDR46 ZNF408 ZNF586
